Organism: Homo sapiens
Source: Harmonizome dataset LINCS L1000 CMAP CRISPR Knockout Consensus Signatures
Set type: gene perturbation
Association: gene-gene associations by differential expression of gene A following perturbation of gene B
Measurement: gene expression by L1000 assay

Increased expression (250):
SSBP2 ALDH7A1 ENO2 TIMM17B AUTS2 CST3 PCDH9 GNA11 FGFR3 TSPAN8 EFNB2 LUC7L3 CHAC1 LGR5 HP MYO5C GLUL SRSF1 PGGHG CDK5RAP3 FLRT3 JPT2 HMGB1 PTCH1 CCND1
SYBU SERPINB6 SLC4A4 SPRY2 RNF167 HSD17B4 MECOM CNTNAP2 RBBP4 ASNS EPHB2 COPS7A REG1A PGC PAPSS1 FZD6 HMGB3 PNISR GOLIM4 KANK2 HLA-DPA1 RHOA GSTA4 LANCL1 CD302
NUDT11 SPINK1 GSTT1 ARGLU1 TGFBI WDTC1 SCAMP1 LEF1 MKNK1 CD320 SLIT2 NRN1 ABCC3 CHPT1 PENK IDE RAMP1 THYN1 FIS1 SIRT3 EIF1AX PAN2 TAF9B BTBD3 BMI1
HDAC1 DYNLL1 TMEM47 FOXF1 APLP2 ELN TPGS2 IL6ST PRKCA IMPA2 KIF20A OGT MOXD1 PTPRZ1 ACACA ZBTB35 SEMA3A IL13RA2 CCNB1 SETBP1 PRKAG1 TNFAIP2 SCD5 MAOA SEPTIN6
CP NBPF10 ZBTB18 ELP1 SLC27A5 C1R CDH2 PJA2 PLS1 AGR2 KYAT1 PSMD10 FSTL1 HAPLN1 GPC3 ITGA10 LPIN2 MS4A6A CLDND1 ZFC3H1 ID2 RERE COL1A2 DIO2 PTPN2
TMEM106C GZMA SPRY4 TARDBP CCP110 GANAB TOX DDOST TMEM135 MAP1B CRLF1 BCLAF1 REG3A PTN HNRNPH1 LMO3 HEPH BMP2 ITPR3 SYT11 CALCOCO2 FMO2 FOXA2 PRSS3 SLA
TTR SRSF5 PCSK5 B4GALT6 LTA4H WWC3 ALDOC PRF1 MFHAS1 HGF DIXDC1 TCF12 DPYSL2 FOXG1 SRSF7 C4BPA DDHD2 RSRP1 ANP32E BRD2 SPIN1 HNRNPR OXA1L ANXA5 ADAMTS1
TCTN2 ITGA6 TNFAIP8 SLC25A6 ELOVL5 NKTR CXCL13 SPA17 CHCHD7 ZBTB5 GNAQ BRD8 LTBP1 SPTBN1 NFIC TMEM100 LRP1 GPR37 SNRNP70 RBMS3 IGHMBP2 ECI2 EDIL3 DET1 FKBP10
F8 CSRP3 TMC5 UBE2E3 PDE4D N4BP2L2 PON2 DLGAP5 PLBD1 TUBB2A FAM184A DDX5 NNT GSDMD BEX1 UBE2S PBX3 XIC STK39 FCGR3B TPSAB1 ADGRL2 CTSE RPA3 PSMD11
IMPA1 ITM2A IFT57 HNRNPA0 CXCL8 TUBB2B PTGDS PPP2R5C COL18A1 AKAP7 GPATCH8 SMYD2 PSAT1 EEF1D MID1 COL6A2 VWA1 BDNF METRN SNX24 GNG10 POP5 FERMT1 SLCO2B1 ACP6

Decreased expression (250):
AZGP1, RTN2, S100A8, CA2, SCGB2A1, SGK1, TNNT1, PLIN2, CXCL12, TMEM158, CD40, ARMCX1, CRISP3, CRYAB, ESR1, SCGB2A2, APOD, FABP4, S100A9, MFAP5, MSMB, STXBP2, GPNMB, SCGB1D2, GPR137B,
MAP7, RRAGD, GRB7, DNAJA3, MB, HBD, HTRA1, PAPSS2, KYNU, PYCARD, CTSD, ZNF91, BEX4, CRABP2, NVL, NIBAN1, IPO13, INAVA, TACSTD2, FTH1, ADM, PDZK1IP1, BAMBI, LSM5, CAMK2N1,
AQP3, HSPA1A, TPD52L1, SLC39A8, BCL2A1, IER5, BRCA1, TGFB1, COG7, NOX4, TIMM22, PCP4, CD52, THBS2, GAS1, LXN, GADD45A, KRT7, CLDN8, TUFT1, TFF1, SCUBE2, H1-2, CPE, PIK3CA,
C1orf115, KRT23, PEG3, CTNND1, EMX2, KRT19, RGCC, TNIP1, RAB29, COTL1, STATH, PIP, WWC1, WT1, PRKACB, EEF1A2, HS2ST1, DAB2, GUSBP3, LSP1, AHSP, MFAP3L, H2BC5, KCNS3, SEZ6L2,
HOMER3, TBC1D9, TDO2, SOCS2, C3, POLR2I, RIPK4, CITED2, CLDN3, TIMP3, ACP5, F3, HMOX1, TUBA4A, CYTIP, DUSP5, COL10A1, FOLR1, CXCL11, CELSR1, ATP6V1D, TOX3, RGS10, SNCA, SUPV3L1,
ARNT2, ASPN, BTG2, GREB1, CD36, NUAK1, NT5E, EIF5A, PDLIM5, DNAJC12, PPP1R16B, TFEC, CEP15, IL32, DCN, CENPU, SLC44A4, IRAK3, TFPI2, VEGFA, CYB5R1, MYH2, SLC2A10, RRS1, LCP1,
DLK1, DNAJB1, AREG, STK10, ENO3, KRT15, CYP1B1, MAP1LC3B, SLC38A1, PTPRK, SFRP1, FKBP4, CDKN1A, THBS1, HBB, L1CAM, FMO1, MBD2, CLCA4, COCH, PRPF4, TNFSF10, EPYC, IFNAR1, ARMCX2,
RND3, MREG, PLEKHM1, SGCE, COBLL1, RAI14, PRSS8, MYOT, MITF, DEPTOR, SNAI2, BLNK, RAP1GAP2, KLHL41, THEMIS2, GALNT14, PLA2G4A, SLC12A8, CLIC3, LTF, MYL1, ARHGEF3, CLGN, TGFA, KMO,
CA12, LRRC15, BBOX1, PPIF, AP1M2, SMPDL3A, GPX3, RSAD2, CKM, LRP2, LY96, PXDC1, NUPR1, MT1F, CD2AP, GMPR, ZNF93, GREM1, SPOCK1, HCRT, CDC20, SLC17A5, RAB11FIP1, SH3GL2, CHST15,
BASP1, EPS8L1, ZNF512B, LUM, CELSR2, MLPH, SLN, DOP1B, SIRPA, ZC3H12A, TFRC, PPP2R3A, KRT5, PDZK1, WASHC4, PITX1, FN1, PHLDA1, CYP27B1, NEU1, LYPD3, PERP, PTPRO, TGFBR3, PSMA7

Gene list: DENR
density-regulated protein. This gene encodes a protein whose expression was found to increase in cultured cells at high density but not during growth arrest. This gene was also shown to have increased expression in cells overexpressing HER-2/neu proto-oncogene. The protein contains an SUI1 domain. In budding yeast, SUI1 is a translation initiation factor that along with eIF-2 and the initiator tRNA-Met, directs the ribosome to the proper translation start site. Proteins similar to SUI have been found in mammals, insects, and plants. [provided by RefSeq, Jul 2008] (NCBI Entrez Gene Database, 8562)
Link: https://ncbi.nlm.nih.gov/gene/8562
